Organism: Homo sapiens
Source: Enrichr library LINCS L1000 Chem Pert
Set type: genes differentially expressed after treatment with a drug or compound
Resource: https://clue.io/

Up-regulated or higher (7):
- AKAP13 (A-kinase anchoring protein 13)
- ATP6V0E1 (ATPase H+ transporting V0 subunit e1)
- CA5BP1 (carbonic anhydrase 5B pseudogene 1)
- CD7 (CD7 molecule)
- CTRB2 (chymotrypsinogen B2)
- DLEC1 (DLEC1 cilia and flagella associated protein)
- KDM4B (lysine demethylase 4B)

Down-regulated or lower (3):
IFNA14 CANX DSN1

Gene set: CPC004 VCAP 24H-penitrem a-10.0
